# PF-00562151-00

Organism: Homo sapiens
Source: DSigDB
Evidence: expression signature from Connectivity Map microarrays

Down in MCF7 cells (6):
CLDN3, TXNIP, EIF5A, GAPDH, ENO1, ACTB

Up in MCF7 cells (14):
PHLDA1 AREG TNFRSF21 MAFF EGR3 EGR1 ETV5 PFKFB3 GDF15 DUSP4 DUSP5 BHLHE40 FOSL1 SPRY4

Down in PC3 cells (1):
- CYP1B1 (cytochrome P450 family 1 subfamily B member 1)
